Organism: Homo sapiens
Source: Harmonizome dataset CMAP Signatures of Differentially Expressed Genes for Small Molecules
Set type: small molecule perturbation
Association: gene-small molecule associations by differential expression of gene following small molecule perturbation
Measurement: gene expression by microarray

Increased expression (99):
- CCK (cholecystokinin)
- MIP (major intrinsic protein of lens fiber)
- FUT7 (fucosyltransferase 7)
- DCN (decorin)
- BRF1 (BRF1 general transcription factor IIIB subunit)
- RAPGEFL1 (Rap guanine nucleotide exchange factor like 1)
- HRH4 (histamine receptor H4)
- POLR2J4 (RNA polymerase II subunit J4 (pseudogene))
- NEO1 (neogenin 1)
- ENTPD4 (ectonucleoside triphosphate diphosphohydrolase 4)
- IRS4 (insulin receptor substrate 4)
- SLC16A5 (solute carrier family 16 member 5)
- MAPK11 (mitogen-activated protein kinase 11)
- ZNF268 (zinc finger protein 268)
- PTPN12 (protein tyrosine phosphatase non-receptor type 12)
- TNPO2 (transportin 2)
- AK5 (adenylate kinase 5)
- HECW1 (HECT, C2 and WW domain containing E3 ubiquitin protein ligase 1)
- CALCR (calcitonin receptor)
- HOXB7 (homeobox B7)
- RASAL2 (RAS protein activator like 2)
- SCARB1 (scavenger receptor class B member 1)
- KLF12 (KLF transcription factor 12)
- NRXN3 (neurexin 3)
- NNMT (nicotinamide N-methyltransferase)
- SARM1 (sterile alpha and TIR motif containing 1)
- SCAND2P (SCAN domain containing 2 pseudogene)
- KLF13 (KLF transcription factor 13)
- VWA5A (von Willebrand factor A domain containing 5A)
- TENT5C (terminal nucleotidyltransferase 5C)
- BTRC (beta-transducin repeat containing E3 ubiquitin protein ligase)
- CLTC (clathrin heavy chain)
- GAST (gastrin)
- DBF4B (DBF4B-CDC7 kinase regulatory subunit)
- TEX13A (testis expressed 13A)
- IDS (iduronate 2-sulfatase)
- MINDY1 (MINDY lysine 48 deubiquitinase 1)
- ELL (elongation factor for RNA polymerase II)
- ARHGEF17 (Rho guanine nucleotide exchange factor 17)
- GABRB2 (gamma-aminobutyric acid type A receptor subunit beta2)
- KCNAB1 (potassium voltage-gated channel subfamily A regulatory beta subunit 1)
- ABCG4 (ATP binding cassette subfamily G member 4)
- MTCP1 (mature T cell proliferation 1)
- TAOK2 (TAO kinase 2)
- CADM1 (cell adhesion molecule 1)
- BAZ2A (bromodomain adjacent to zinc finger domain 2A)
- ACAP1 (ArfGAP with coiled-coil, ankyrin repeat and PH domains 1)
- VNN3P (vanin 3, pseudogene)
- AAK1 (AP2 associated kinase 1)
- PFKFB4 (6-phosphofructo-2-kinase/fructose-2,6-biphosphatase 4)
- TMT1A (thiol methyltransferase 1A)
- RPL13 (ribosomal protein L13)
- XPNPEP3 (X-prolyl aminopeptidase 3)
- MED25 (mediator complex subunit 25)
- DPF3 (double PHD fingers 3)
- ZNF688 (zinc finger protein 688)
- TCP10L3 (t-complex 10 like 3 (pseudogene))
- BCL2 (BCL2 apoptosis regulator)
- TACC1 (transforming acidic coiled-coil containing protein 1)
- HROB (homologous recombination factor with OB-fold)
- SCUBE3 (signal peptide, CUB domain and EGF like domain containing 3)
- ZSCAN2 (zinc finger and SCAN domain containing 2)
- USP29 (ubiquitin specific peptidase 29)
- FXYD1 (FXYD domain containing ion transport regulator 1)
- HOXC5 (homeobox C5)
- ZNF778 (zinc finger protein 778)
- ABAT (4-aminobutyrate aminotransferase)
- VAMP5 (vesicle associated membrane protein 5)
- DDX4 (DEAD-box helicase 4)
- AAGAB (alpha and gamma adaptin binding protein)
- ICAM4 (intercellular adhesion molecule 4 (Landsteiner-Wiener blood group))
- LCAT (lecithin-cholesterol acyltransferase)
- CYP11B2 (cytochrome P450 family 11 subfamily B member 2)
- ANGEL2 (angel homolog 2)
- TYMP (thymidine phosphorylase)
- FCN2 (ficolin 2)
- ICOSLG (inducible T cell costimulator ligand)
- CRTC1 (CREB regulated transcription coactivator 1)
- MFAP3L (microfibril associated protein 3 like)
- KANSL1L (KAT8 regulatory NSL complex subunit 1 like)
- OGA (O-GlcNAcase)
- ABCG1 (ATP binding cassette subfamily G member 1)
- MAN1C1 (mannosidase alpha class 1C member 1)
- ACTA2 (actin alpha 2, smooth muscle)
- WDR55 (WD repeat domain 55)
- CCNO (cyclin O)
- CXCR4 (C-X-C motif chemokine receptor 4)
- UBXN1 (UBX domain protein 1)
- FABP4 (fatty acid binding protein 4)
- TBX6 (T-box transcription factor 6)
- ADAM22 (ADAM metallopeptidase domain 22)
- TRIM29 (tripartite motif containing 29)
- USP22 (ubiquitin specific peptidase 22)
- CASP4 (caspase 4)
- RALGAPA1 (Ral GTPase activating protein catalytic subunit alpha 1)
- GOLGA8A (golgin A8 family member A)
- PDGFRA (platelet derived growth factor receptor alpha)
- PATZ1 (POZ/BTB and AT hook containing zinc finger 1)
- CALB2 (calbindin 2)

Decreased expression (99):
- ADAM23 (ADAM metallopeptidase domain 23)
- AFAP1 (actin filament associated protein 1)
- ANXA2P1 (annexin A2 pseudogene 1)
- APOL6 (apolipoprotein L6)
- ARMCX4 (armadillo repeat containing X-linked 4)
- ATAD5 (ATPase family AAA domain containing 5)
- BTBD8 (BTB domain containing 8)
- C1orf21 (chromosome 1 open reading frame 21)
- CA5BP1 (carbonic anhydrase 5B pseudogene 1)
- CCL27 (C-C motif chemokine ligand 27)
- CEMIP2 (cell migration inducing hyaluronidase 2)
- CFAP69 (cilia and flagella associated protein 69)
- CHST8 (carbohydrate sulfotransferase 8)
- CST1 (cystatin SN)
- CUZD1 (CUB and zona pellucida like domains 1)
- CWF19L1 (CWF19 like cell cycle control factor 1)
- CYBRD1 (cytochrome b reductase 1)
- DBR1 (debranching RNA lariats 1)
- DDX6 (DEAD-box helicase 6)
- DNAH7 (dynein axonemal heavy chain 7)
- DNM3 (dynamin 3)
- EDAR (ectodysplasin A receptor)
- ELOA2 (elongin A2)
- ELP6 (elongator acetyltransferase complex subunit 6)
- ENTPD7 (ectonucleoside triphosphate diphosphohydrolase 7)
- EYA4 (EYA transcriptional coactivator and phosphatase 4)
- FAM204A (family with sequence similarity 204 member A)
- FBRS (fibrosin)
- FBXO2 (F-box protein 2)
- FKBP5 (FKBP prolyl isomerase 5)
- GNG7 (G protein subunit gamma 7)
- GPATCH3 (G-patch domain containing 3)
- GPC3 (glypican 3)
- H2AC15 (H2A clustered histone 15)
- HAMP (hepcidin antimicrobial peptide)
- HDAC11 (histone deacetylase 11)
- HDAC7 (histone deacetylase 7)
- HOXC8 (homeobox C8)
- IFIT3 (interferon induced protein with tetratricopeptide repeats 3)
- IFNA14 (interferon alpha 14)
- IFT140 (intraflagellar transport 140)
- IFT70A (intraflagellar transport 70A)
- IL22 (interleukin 22)
- ITGB7 (integrin subunit beta 7)
- ITK (IL2 inducible T cell kinase)
- KCNS3 (potassium voltage-gated channel modifier subfamily S member 3)
- KRT20 (keratin 20)
- LIN7B (lin-7 cell polarity scaffold B)
- LOC257152
- LY6D (lymphocyte antigen 6 family member D)
- LY6G6C (lymphocyte antigen 6 family member G6C)
- LYRM9 (LYR motif containing 9)
- MAGOHB (mago homolog B, exon junction complex subunit)
- MAN2C1 (mannosidase alpha class 2C member 1)
- MDFI (MyoD family inhibitor)
- MTMR6 (myotubularin related protein 6)
- MX1 (MX dynamin like GTPase 1)
- NEK11 (NIMA related kinase 11)
- NOD1 (nucleotide binding oligomerization domain containing 1)
- NPIPB15 (nuclear pore complex interacting protein family member B15)
- NUDT11 (nudix hydrolase 11)
- NUDT6 (nudix hydrolase 6)
- P2RY6 (pyrimidinergic receptor P2Y6)
- PAIP2B (poly(A) binding protein interacting protein 2B)
- PDK4 (pyruvate dehydrogenase kinase 4)
- PER1 (period circadian regulator 1)
- PGGT1B (protein geranylgeranyltransferase type I subunit beta)
- PGPEP1 (pyroglutamyl-peptidase I)
- PHC1 (polyhomeotic homolog 1)
- PIP (prolactin induced protein)
- PLD2 (phospholipase D2)
- POM121 (POM121 transmembrane nucleoporin)
- PPP1R3C (protein phosphatase 1 regulatory subunit 3C)
- PPP2R3B (protein phosphatase 2 regulatory subunit B''beta)
- PTPRH (protein tyrosine phosphatase receptor type H)
- SELENOP (selenoprotein P)
- SIX3 (SIX homeobox 3)
- SLC3A1 (solute carrier family 3 member 1)
- SLC5A2 (solute carrier family 5 member 2)
- SLC9A2 (solute carrier family 9 member A2)
- SLC9A8 (solute carrier family 9 member A8)
- STARD5 (StAR related lipid transfer domain containing 5)
- TCTN2 (tectonic family member 2)
- TENM1 (teneurin transmembrane protein 1)
- TFAP4 (transcription factor AP-4)
- TGFBI (transforming growth factor beta induced)
- TIAM2 (TIAM Rac1 associated GEF 2)
- TNFRSF13B (TNF receptor superfamily member 13B)
- TPRA1 (transmembrane protein adipocyte associated 1)
- TRABD (TraB domain containing)
- TSC1 (TSC complex subunit 1)
- TUBA3C (tubulin alpha 3c)
- TUBA4B (tubulin alpha 4b)
- UGT8 (UDP glycosyltransferase 8)
- USP20 (ubiquitin specific peptidase 20)
- VPS50 (VPS50 subunit of EARP/GARPII complex)
- ZCWPW1 (zinc finger CW-type and PWWP domain containing 1)
- ZNF219 (zinc finger protein 219)
- ZNF222 (zinc finger protein 222)

Gene set: benzbromarone-6669
